Organism: Homo sapiens
Source: Enrichr library LINCS L1000 Chem Pert
Set type: genes differentially expressed after treatment with a drug or compound
Resource: https://clue.io/

Up-regulated or higher (70):
- ZZEF1 (zinc finger ZZ-type and EF-hand domain containing 1)
- ABHD2 (abhydrolase domain containing 2, acylglycerol lipase)
- BBX (BBX high mobility group box domain containing)
- FUBP1 (far upstream element binding protein 1)
- DEGS1 (delta 4-desaturase, sphingolipid 1)
- ZNHIT3 (zinc finger HIT-type containing 3)
- APOE (apolipoprotein E)
- EDA2R (ectodysplasin A2 receptor)
- GRK3 (G protein-coupled receptor kinase 3)
- PLXNA1 (plexin A1)
- ASB1 (ankyrin repeat and SOCS box containing 1)
- AGRN (agrin)
- ARG2 (arginase 2)
- OGT (O-linked N-acetylglucosamine (GlcNAc) transferase)
- RPL18 (ribosomal protein L18)
- CIC (capicua transcriptional repressor)
- BRD3OS (BRD3 opposite strand)
- EGFR (epidermal growth factor receptor)
- STAT5B (signal transducer and activator of transcription 5B)
- NRCAM (neuronal cell adhesion molecule)
- RPN1 (ribophorin I)
- ZNF586 (zinc finger protein 586)
- CYP2D6 (cytochrome P450 family 2 subfamily D member 6 (gene/pseudogene))
- PKLR (pyruvate kinase L/R)
- HROB (homologous recombination factor with OB-fold)
- OXCT1 (3-oxoacid CoA-transferase 1)
- ATP5MJ (ATP synthase membrane subunit j)
- ZNF783 (zinc finger protein 783)
- BTN3A1 (butyrophilin subfamily 3 member A1)
- ARHGEF10 (Rho guanine nucleotide exchange factor 10)
- CD86 (CD86 molecule)
- GPR25 (G protein-coupled receptor 25)
- GPATCH3 (G-patch domain containing 3)
- CLDN9 (claudin 9)
- RGS5 (regulator of G protein signaling 5)
- PSME2 (proteasome activator subunit 2)
- COL5A1 (collagen type V alpha 1 chain)
- ZSCAN12 (zinc finger and SCAN domain containing 12)
- LYRM1 (LYR motif containing 1)
- ZNHIT6 (zinc finger HIT-type containing 6)
- ZNF79 (zinc finger protein 79)
- ARMC8 (armadillo repeat containing 8)
- ELMO1 (engulfment and cell motility 1)
- SSTR3 (somatostatin receptor 3)
- CHIC2 (cysteine rich hydrophobic domain 2)
- PAK4 (p21 (RAC1) activated kinase 4)
- ZYX (zyxin)
- ZNHIT2 (zinc finger HIT-type containing 2)
- ITCH (itchy E3 ubiquitin protein ligase)
- NALF2 (NALCN channel auxiliary factor 2)
- BOP1 (BOP1 ribosomal biogenesis factor)
- ZNF787 (zinc finger protein 787)
- DAXX (death domain associated protein)
- FGF18 (fibroblast growth factor 18)
- ADGRB3 (adhesion G protein-coupled receptor B3)
- PIP4K2B (phosphatidylinositol-5-phosphate 4-kinase type 2 beta)
- EPAS1 (endothelial PAS domain protein 1)
- CDKL5 (cyclin dependent kinase like 5)
- TIMM17B (translocase of inner mitochondrial membrane 17B)
- CD47 (CD47 molecule)
- APAF1 (apoptotic peptidase activating factor 1)
- FAM163A (family with sequence similarity 163 member A)
- CD84 (CD84 molecule)
- SBSPON (somatomedin B and thrombospondin type 1 domain containing)
- SIKE1 (suppressor of IKBKE 1)
- ANKRD27 (ankyrin repeat domain 27)
- GUCA2B (guanylate cyclase activator 2B)
- ZSCAN16 (zinc finger and SCAN domain containing 16)
- SLC3A2 (solute carrier family 3 member 2)
- PDHX (pyruvate dehydrogenase complex component X)

Down-regulated or lower (26):
- ATP6V1E1 (ATPase H+ transporting V1 subunit E1)
- B3GALT1 (beta-1,3-galactosyltransferase 1)
- BAG4 (BAG cochaperone 4)
- BECN1 (beclin 1)
- BNIP3L (BCL2 interacting protein 3 like)
- BZW1 (basic leucine zipper and W2 domains 1)
- CEP290 (centrosomal protein 290)
- CEP72 (centrosomal protein 72)
- DPT (dermatopontin)
- DTNA (dystrobrevin alpha)
- DYRK1B (dual specificity tyrosine phosphorylation regulated kinase 1B)
- EPS15 (epidermal growth factor receptor pathway substrate 15)
- HAVCR1 (hepatitis A virus cellular receptor 1)
- ITGA5 (integrin subunit alpha 5)
- ITGB3BP (integrin subunit beta 3 binding protein)
- MMP2 (matrix metallopeptidase 2)
- NR0B1 (nuclear receptor subfamily 0 group B member 1)
- NR0B2 (nuclear receptor subfamily 0 group B member 2)
- OAT (ornithine aminotransferase)
- P4HA2 (prolyl 4-hydroxylase subunit alpha 2)
- PIP4K2C (phosphatidylinositol-5-phosphate 4-kinase type 2 gamma)
- RB1 (RB transcriptional corepressor 1)
- SPICE1 (spindle and centriole associated protein 1)
- STX4 (syntaxin 4)
- TANC2 (tetratricopeptide repeat, ankyrin repeat and coiled-coil containing 2)
- TMEM106C (transmembrane protein 106C)

Set: CPC009 VCAP 24H-BRD-A42737819-10.0
